Down-regulated Genes In Cerebellum Of 1 D ATXN2Q127 Mice E-MTAB-6293
Homo sapiens, Enrichr library HDSigDB Human 2021

Study: E-MTAB-6293
Set type: gene signatures collected for Huntington's disease research
Resource: https://www.hdinhd.org/

Genes (81):
HNF1A, TSC2, COMP, UGT2B7, KCNK9, PRRC2C, CREB3L2, PDGFRB, CDC50B, MED12, PROSER1, TMEM207, OR52N5, ADRA1D, SPATA31D3, MAP1A, UGT2B11, ADGRE5, ABRA, ATXN2, PELP1, UGT2B17, DISP2, LSMEM1, NID1,
OR10H5, KMT2A, KSR2, UGT2B28, GRK1, SGCD, ZMIZ1, CREBBP, TNFSF13, PRPSAP1, FAM20A, NAT8, KCNJ10, NCAM1, GLDC, NRXN3, SGK2, SLCO1A2, COL1A2, OR5P2, ADGRE2, SYVN1, MED13L, OAS1, OR10H1,
SPATA31D1, KRT86, USP10, UGT2B4, PPEF2, IMPG2, UGT2B15, VWA7, ITGA11, OR10H2, FRYL, KRT81, HIVEP3, NAT8B, NOTCH1, FOXK1, LSAMP, CD248, OR4D1, MUSTN1, TAC4, LRP1, SLC6A9, NLGN2, CCER1,
UGT2B10, FASN, HSPG2, PHYHIP, ANGPTL3, KRT83
